Silenced gene: APLP1
Species: Homo sapiens
Database: CM4AI KOLF21J CRISPRi Gene Perturbation Atlas, Harmonizome

Up-regulated genes (280):
TREML1, OR2A42, PTCRA, GBP6, NPIPA8, DMRT1, STARD6, TNFSF15, CRH, IZUMO4, GNAT2, OR7D2, LRRIQ4, LSM14A, PCDH8, C8G, CLEC14A, LAMP5, COL19A1, SPAG8, IGFBP7, DNAJB8, OR2AJ1, SLC12A5, SPON2,
SCGB1A1, TSHZ1, NSG2, SGMS2, VPS8, TEX12, CBLN3, SMAGP, OXGR1, CELF4, TPM2, SLC22A16, FAM81B, PRB4, PTK7, PRR29, ADRA1B, HDAC4, CCDC152, HAL, PFKFB2, BCAS3, DEFB135, ENPP6, DLK1,
FAM187B, PHF24, IL9R, CXorf58, KCNJ5, HAUS1, CNRIP1, MFGE8, AMDHD1, WDR97, IKBKG, CHPF, TMED8, CPEB4, CISH, ANKRD55, ST3GAL1, NFKB1, ATP10B, FAM135A, TPPP, MS4A3, GDAP2, BTBD9, L3MBTL1,
MYT1, ALK, MAP2, C1QTNF9, ABCE1, ASCL4, AVIL, CEACAM16, BMX, OR52I2, SPATA22, VPS25, NOPCHAP1, SLC28A3, KIF2B, CDH19, PLEKHG7, FYB2, STING1, MICU1, KCNJ11, TYW1B, BACC1, CNTFR, PRSS21,
CHRND, RPAP2, ATXN7L2, CFAP157, FMOD, GRK1, SYT15B, ARID1A, MS4A18, ZNF770, SCN10A, FAM221A, KCNA2, ST6GALNAC1, ZNF593, ABHD8, LRRC24, FAM209A, TUBA3D, WDR64, PLAAT2, KLHL33, FAM131A, OCSTAMP, IGLL1,
MUC6, ZPLD1, SERPINA5, PCGF1, WFDC1, IL4, NXPE2, STEAP1, KLF1, KRT17, SYNE3, SSBP1, HUS1B, EDN3, TF, PSG5, AQP8, GNA13, SH3TC1, IZUMO3, A3GALT2, RASSF6, H4C13, ARLN, NAPSA,
GPR61, RNASE7, FOXL1, GOLGA8N, SRXN1, RNF17, NRG2, UBE2E1, KCNH3, CFHR5, CD79A, BTN1A1, GAS2L2, IGFL2, ALDH9A1, FER1L6, ZNF562, AXDND1, RPE65, KIAA1549L, TRIM60, ADH1A, UPK2, FGG, RIPOR3,
CELF6, IL23R, NLRP5, GJB6, FCRLB, CCL3L3, ASAH2, SRCIN1, GOLGA8K, TRIML1, CHST5, ITGB1, CYP2C8, OPRL1, OR56B1, TMEM82, TMPRSS11A, CATIP, KDM4B, OOSP3, SLC25A17, ABCA10, APOH, UQCRHL, HHLA2,
MUSK, FBN1, SHROOM3, AOX1, GNRH2, PLET1, NXPE4, PLA2G2C, FMNL3, LENG9, CRYBA1, TOPAZ1, PQBP1, GIGYF1, PKHD1L1, PTPRM, CD177, MAB21L2, WNT16, ZAR1L, CABP4, PLVAP, SANBR, MIA, CDC50A,
B4GALNT1, SCNN1G, SAFB, PIAS2, KLF17, AIMP2, THEMIS, MYO5C, DSG3, ADNP, BMP2, GBX1, SYNGR2, ZSCAN25, CELSR3, CITED2, C7, VOPP1, KPNA3, UCP3, TRIM55, TRIM29, PTGIR, ZP2, BARX2,
C16orf78, VN1R2, TEX52, LIF, CTBP1, C3orf80, CSTL1, NLRP10, MCCD1, POU2AF1, INSRR, GJB3, HKDC1, EPB42, GFI1B, PRAM1, TRAPPC2L, OR9H1, FAIM2, CDK5R1, KLHL31, AVPR2, PLB1, TMEM191B, SLC22A25,
IARS1, PCDH20, HSPB2, RFX6, POLE3
